Organism: Homo sapiens
Source: CM4AI KOLF21J CRISPRi Gene Perturbation Atlas, Harmonizome

Up-regulated genes (238):
ABRA, ACKR2, ACOT12, ACVRL1, ADAM7, ADD2, ADGRA1, AKNAD1, ALOXE3, AMER2, ANKK1, ANKRD30B, ANXA8, APOBEC1, AQP2, ARHGAP42, ARL17B, ASB2, ATN1, ATP8A1, BDH1, BGN, BMI1, BMP3, C17orf113,
C19orf84, C1orf146, CADPS, CATSPER1, CAVIN2, CBY2, CCDC92, CD7, CERKL, CERS3, CFAP99, CHRDL2, CIMIP2B, CIMIP4, CLDN1, CLDN24, CLDN34, CRHR1, CRYBB2, CYB561A3, CYLC1, CYP2J2, CYP4F8, DIPK2A, DMRTA1,
DNAJC25, EDN3, EMC1, ENTPD1, ETV3L, FABP12, FADS6, FAM3D, FCMR, FLG2, FLOT2, FRY, FSBP, FUT5, FUT6, GABRA6, GALNT5, GAS2L2, GIMAP7, GIPC3, GMFG, GNG5B, GOLGA8M, GPAT2, GPR142,
GPR179, GPR26, GRAP2, GSC2, GSG1, GSTA1, H2AC1, HAMP, HAUS6, HMX1, HNRNPK, HOOK2, HTR4, IFNE, IL21R, IL23R, IL36G, IRAG2, ITGB2, ITPK1, IZUMO3, JSRP1, KCNC2, KCNJ8, KCNK2,
KCNK4, KCNMB1, KIAA0319, KIF20B, KISS1, KLK5, KLRF1, LAS1L, LENEP, LGALS7B, LIX1, LMOD3, LMTK1, LNX2, LOX, LRCH1, LRCH3, LRRC46, LSP1, LY96, MAB21L1, MAMDC4, MAMLD1, MID1, MUC4,
MYEOV, N4BP2, NANOS3, NELFB, NELL1, NKX3-2, NLGN4X, NLRP6, NOTUM, NT5C1B, NTSR2, OR2D2, OR2D3, OR2L3, OR52N1, OR52N4, OR56A3, OR5H14, OR6B1, OTP, OTUB2, OTULIN, P2RY13, PBOV1, PCDHA4,
PCDHGA12, PCDHGA5, PDE6C, PDK4, PDZD9, PENK, PGM5, PHF24, PIK3R6, PITX1, PKDREJ, PLEKHO1, PLET1, PODN, POF1B, POLR2J2, POU2AF1, POU4F1, PRB2, PRG3, PRSS48, PRSS57, PTCD3, PTGS2, PTH1R,
RAB5B, RALGPS1, RELCH, RNF151, RNF222, RSAD1, RUFY4, S100A9, SAG, SASH3, SCN3A, SCRT2, SLC10A5, SLC25A32, SLC28A3, SLC46A2, SLC6A4, SMIM40, SMIM9, SMLR1, SMYD1, SPATA22, SPATA31H1, SPDYE11, SPINK6,
SPINT3, SPOP, SSH1, STAP1, STRC, TACSTD2, TBC1D30, TBPL2, TCOF1, TDO2, TEX48, TEX53, TFPI, TGM6, TIGIT, TMEM121, TMEM184A, TMPRSS11A, TNNI1, TRPM5, TTLL12, TUBA3D, UBA6, UCN2, UGT2B17,
UTS2B, VN1R1, VWA5B2, VWA7, WEE2, ZC3H11D, ZCCHC12, ZG16, ZNF184, ZNF514, ZNF557, ZNF593OS, ZRANB3

Silenced gene: PPP6R2
